# DT-061_NCI-H23

Organism: Homo sapiens
Source: Harmonizome dataset Tahoe Therapeutics Tahoe 100M Perturbation Atlas
Set type: drug perturbation
Association: gene-drug perturbation associations by differential expression of gene following drug perturbation
Measurement: gene expression by RNA-seq

DT-061 perturbation in NCI-H23 cell line (Tahoe Therapeutics)

Increased expression (100):
AKAP12, ERRFI1, HERC4, RAB7A, EIF4G3, HIVEP2, THSD4, KPNA4, EXT1, EXOC4, INTS6, ZSWIM6, RRM2, HOMER1, ITPR2, EIF2AK2, PPP6R3, JMJD1C, DOCK5, NFAT5, ARIH1, HSPA8, MDGA2, ZCCHC7, PDLIM5,
KCNQ5, RPL4, FAF1, NABP1, PRKCE, CSGALNACT1, SYNE2, RCOR1, SEMA3C, TPM3, FMNL2, RAD51B, SMURF2, EPC2, AGAP1, ANO6, SIK3, ELL2, DCAF8, HSP90AA1, FOS, E2F3, CRY1, WNT2B, VPS13B,
HNRNPA1, CMIP, TRIM59, DST, TRIO, TTC27, USP34, RABGAP1L, SNAP25, ASAP1, HMGA2, BICD1, GBE1, ABL2, SCFD1, PATJ, SLC4A7, KCNMA1, AFF3, BRD2, VMP1, FOXP1, NF1, RPL3, RIMS2,
PPP1R15A, DNAJA1, ETNK1, CCT3, GPHN, VCL, LARP4B, YAP1, NEDD4L, ASPH, MCTP1, HDAC9, CDKAL1, RBM19, INO80, TUT7, ATP13A3, CALD1, FNDC3B, BIRC2, ASXL1, COPA, LRRC23, SND1, C1S

Decreased expression (100):
- HSP90B1 (heat shock protein 90 beta family member 1)
- VIM (vimentin)
- PTMA (prothymosin alpha)
- HSPA5 (heat shock protein family A (Hsp70) member 5)
- TFPI2 (tissue factor pathway inhibitor 2)
- TMSB10 (thymosin beta 10)
- UBC (ubiquitin C)
- EEF2 (eukaryotic translation elongation factor 2)
- PABPC1 (poly(A) binding protein cytoplasmic 1)
- RPL23 (ribosomal protein L23)
- RPS27A (ribosomal protein S27a)
- CSDE1 (cold shock domain containing E1)
- PCBP2 (poly(rC) binding protein 2)
- RPL35A (ribosomal protein L35a)
- WSB1 (WD repeat and SOCS box containing 1)
- CANX (calnexin)
- POLR2A (RNA polymerase II subunit A)
- NAP1L1 (nucleosome assembly protein 1 like 1)
- TXNRD1 (thioredoxin reductase 1)
- KDM3A (lysine demethylase 3A)
- PPFIA1 (PPFI scaffold protein A1)
- TOP2A (DNA topoisomerase II alpha)
- RPL26 (ribosomal protein L26)
- KTN1 (kinectin 1)
- BBX (BBX high mobility group box domain containing)
- MYL12B (myosin light chain 12B)
- NUCKS1 (nuclear casein kinase and cyclin dependent kinase substrate 1)
- RPS21 (ribosomal protein S21)
- XPO1 (exportin 1)
- MYL12A (myosin light chain 12A)
- PDIA3 (protein disulfide isomerase family A member 3)
- ARL6IP1 (ARL6 interacting reticulophagy regulator 1)
- RPS8 (ribosomal protein S8)
- TPI1 (triosephosphate isomerase 1)
- CAVIN1 (caveolae associated protein 1)
- ENO1 (enolase 1)
- YWHAB (tyrosine 3-monooxygenase/tryptophan 5-monooxygenase activation protein beta)
- RPL37A (ribosomal protein L37a)
- GNAS (GNAS complex locus)
- NCAPD2 (non-SMC condensin I complex subunit D2)
- SLC2A3 (solute carrier family 2 member 3)
- AHNAK (AHNAK nucleoprotein)
- RPL19 (ribosomal protein L19)
- RPS29 (ribosomal protein S29)
- CCT4 (chaperonin containing TCP1 subunit 4)
- SEPTIN7 (septin 7)
- OGA (O-GlcNAcase)
- CALM2 (calmodulin 2)
- RPL34 (ribosomal protein L34)
- PPP2R5E (protein phosphatase 2 regulatory subunit B'epsilon)
- ZMYM2 (zinc finger MYM-type containing 2)
- RBM25 (RNA binding motif protein 25)
- PFN1 (profilin 1)
- PDIA6 (protein disulfide isomerase family A member 6)
- WDR45B (WD repeat domain 45B)
- RSF1 (remodeling and spacing factor 1)
- LMAN1 (lectin, mannose binding 1)
- ATP5F1B (ATP synthase F1 subunit beta)
- GAPDH (glyceraldehyde-3-phosphate dehydrogenase)
- RPS3 (ribosomal protein S3)
- RPL38 (ribosomal protein L38)
- CAPZA1 (capping actin protein of muscle Z-line subunit alpha 1)
- LDHB (lactate dehydrogenase B)
- S100A6 (S100 calcium binding protein A6)
- EIF5B (eukaryotic translation initiation factor 5B)
- PRRC2C (proline rich coiled-coil 2C)
- ARID2 (AT-rich interaction domain 2)
- RPS19 (ribosomal protein S19)
- LOC112694756 (uncharaterized LOC112694756)
- WASF2 (WASP family member 2)
- MARCKS (myristoylated alanine rich protein kinase C substrate)
- KDM2A (lysine demethylase 2A)
- MIS18BP1 (MIS18 binding protein 1)
- SRP72 (signal recognition particle 72)
- PHIP (PHIP subunit of CUL4-Ring ligase complex)
- BASP1 (brain abundant membrane attached signal protein 1)
- RPLP1 (ribosomal protein lateral stalk subunit P1)
- RPL12 (ribosomal protein L12)
- TNPO1 (transportin 1)
- PPP1R12A (protein phosphatase 1 regulatory subunit 12A)
- KHDRBS1 (KH RNA binding domain containing, signal transduction associated 1)
- EIF4A1 (eukaryotic translation initiation factor 4A1)
- ARFGEF2 (ARF guanine nucleotide exchange factor 2)
- KPNB1 (karyopherin subunit beta 1)
- TRPC4AP (transient receptor potential cation channel subfamily C member 4 associated protein)
- TAX1BP1 (Tax1 binding protein 1)
- ZFR (zinc finger RNA binding protein)
- ZMYND8 (zinc finger MYND-type containing 8)
- RPL32 (ribosomal protein L32)
- SCAF11 (SR-related CTD associated factor 11)
- TPT1 (tumor protein, translationally-controlled 1)
- ANKRD12 (ankyrin repeat domain 12)
- KMT2A (lysine methyltransferase 2A)
- PKM (pyruvate kinase M1/2)
- CBL (Cbl proto-oncogene)
- BLTP2 (bridge-like lipid transfer protein family member 2)
- RBPJ (recombination signal binding protein for immunoglobulin kappa J region)
- DCAF7 (DDB1 and CUL4 associated factor 7)
- RPLP2 (ribosomal protein lateral stalk subunit P2)
- KIF5B (kinesin family member 5B)
